Set: CSNK1D knockdown 96h HEPG2
Species: Homo sapiens
Database: Enrichr library L1000 Kinase and GPCR Perturbations
Set type: genes differentially expressed after knockdown, knockout, mutation or overexpression of the named gene
Resource: https://clue.io/

Up-regulated or higher (300):
PTMS, ZNF614, ANKRD12, TMSB10, TBX6, FOXC2, L3MBTL1, TRAF3, MYO7B, CD58, H4C2, AGRN, IZUMO4, FAAP24, PTPN4, XCR1, BTRC, IGF2R, GVINP1, SLC49A3, ASTN1, ZBTB14, CLEC16A, KLF17P1, ENOSF1,
UBE3A, APC2, NOS2, SLC9A7, ST3GAL4, CRYBB2P1, PMM2, KLHL20, MEAK7, KCNH4, SLC66A2, GTF2H1, ETAA1, TRPC2, PLA2R1, PKNOX1, WIZ, FUT4, STYK1, GTF2E2, RASGRP2, RHBDL1, APBB1IP, JMJD7, ZNF79,
MAPKAPK5, CDH9, LCOR, GPATCH1, CHD4, OR7A17, TADA2A, PRORP, FEM1B, ADCY9, ZNF225, P2RX3, ADAMTS7, ST7, TRIM31, GDF11, IRGQ, CEP68, ATG2B, ATXN3, ZSCAN2, WDR4, APOL2, RC3H2, N4BP2L2-IT2,
SPTLC2, ST3GAL2, SLC13A4, CYP2W1, MKRN3, TRDMT1, MAP2K5, HAO2, LAMA1, ZNF234, ZHX3, SENP6, NCLN, PXDC1, SAA3P, URI1, DDX49, PRMT2, NAGLU, ZNF506, SSTR1, PAK1, CEP135, ELMO2, PDX1,
OR7E19P, SCN2B, ZNF821, DPF1, LOC100507164, C1orf21, MRE11, DYNC2I1, NPAT, VWA7, ZNF484, CADM4, SYT12, LY6G6E, MUS81, SLC22A6, PTCH2, S100A13, CAPN10, CHD9, DOK1, RNLS, CYP4A22, CIRSR, ZBTB7A,
RAB3B, PRKCG, ACTR1A, SBF1, MLL4, MAP4K5, ANKMY1, ESPN, IKBKB, TSR3, FOXL1, ANKLE2, ELF2, PHLPP2, AP4E1, KCNA10, KIDINS220, MAGEB3, COL4A3, EBNA1BP2, ABCF2, NEUROG3, CLN8, BRWD1, SIK2,
GBX1, ZCWPW1, NYX, COPS2, GID4, ACOT8, LOC646934, TARS2, ZNF224, MANBA, FYN, TRBV10-2, DMTF1, FAM168A, RIPPLY3, SPATS2L, MARS1, FLJ20712, INSRR, GHSR, PAPOLG, INPP4A, TRPV5, PDCD11, POU2F2,
ZNF174, BAZ2A, ROBO4, ETS1, SPIDR, KRT8, RAPGEF1, MARK3, RPS5, IL23A, LOC100506571, TUBB7P, CAPN11, PHKG2, MMS19, CD2BP2, OPA3, ZNF813, MOGS, ZNF324B, POLG, AQR, PRKAG2, POU3F3, PPP4R1,
KLRD1, EIF3J, UNC45A, AAK1, SLC24A1, KIF25-AS1, VPS41, NIT1, SLC34A1, LCMT2, MGAT5, GFI1, S1PR2, CEP290, EIF4G3, RHEB, IDUA, KLHL35, ZNF205, WNT2B, PCYT1B, NTN3, SLC12A3, RASAL2, NEURL1,
MAP3K7, NOL10, MPIG6B, URB1, REV1, PKDREJ, ATP2B3, WDR46, RMDN3, HEXA, KMT2A, CARF, ZNF696, FN1, SNX1, IVD, LIN37, ABHD8, TAOK2, GPC1, RAB33B, NFKB2, DMAC2, ZNF345, WDR25,
GPR132, CCIN, SYDE1, SMAD3, SRGAP2, RPL32, TUBGCP2, RASA3, MYO5A, PVT1, KIF25, OPRD1, NDUFB7, CEP250, SMPD1, SEMA3D, RBM19, DNAJC4, CDC14A, BCL2, AGR2, PIWIL2, ZBTB22, SNX19, ABCB1,
ZFP30, STX2, DENND4A, KRT3, MEN1, ZNF767P, TOMM34, EIF2B4, COASY, KDM8, ARHGEF12, SLCO1A2, ZNF510, EGFR, PPIA, RGS12, CHRNA10, ZNF518A, CARS1, RPS14, RSF1, LIMK1, THAP12, ARL15, ANP32A-IT1

Down-regulated or lower (300):
ACSL6, ADM, AHCTF1, AKAP1, ALDOC, ALKBH1, ALOXE3, AMELY, ANGEL1, ANGPT4, AOC4P, ARR3, ASIC4, ATG3, ATXN7L1, B3GALT1, BIN3-IT1, BNIP3, BTN1A1, BTN2A3P, BUB1, C22orf46P, CACNA1H, CADPS, CALCR,
CASC3, CASZ1, CBX8, CCDC30, CCDC33, CCDC7, CCDC85B, CCDC9, CCL16, CCT5, CCT8, CDC25C, CEBPB, CEP85, CEP97, CFAP70, CFL1, CHRNB3, CMKLR2, CNGB3, CNTN5, COA7, COL19A1, COQ3, COX10,
CPLX2, CRADD, CRX, CSNK1A1, CUL9, CYP4F12, CZIB, DBR1, DBT, DECR1, DENND1A, DHX15, DNAAF8, DNAH2, DOCK6, DPH5, DRG2, DYRK1A, EDA, EDA2R, EEF2KMT, EFCAB11, ELAVL1, EPHA1, EPOR,
ERN2, EWSR1, EXO1, EYA3, FAM162A, FAM204A, FAM66D, FAM86C1P, FBXO40, FCAR, FER, FGF23, FH, FHL5, FKBPL, FLJ21369, FOXE3, FOXN1, FZR1, G3BP1, GABRG3, GABRR2, GFRA2, GNPDA1, GNRHR,
GOLGA2P5, GPRIN2, GTSE1, GUSBP11, H2BC15, HCRT, HDAC6, HFE, HGH1, HMGN5, HMMR, HNF4A, HNRNPA1, HNRNPH3, HNRNPU, HOXA2, HOXC13, HSPB1, HTR6, ID2B, IDI2-AS1, IFNA10, IFNA16, IFNA21, IFNA4,
IFNB1, IGKV1D-8, IGLV6-57, IL17A, IL19, IL21, INCENP, JRK, JUN, KAT8, KCNAB3, KLHL12, KLHL25, KLHL28, KRT18, LALBA, LINC00260, LOC100507619, LOC730227, LOC80054, LRAT, LRRC75B, LUZP2, MAGOH2P, MAPK3,
MBOAT7, MBTPS2, MCM3AP-AS1, MED20, MED25, MIS18A, MKS1, MPP2, MR1, MRM3, MRPL2, MYO15A, MYOC, NALF2, NCKIPSD, NDEL1, NDUFB4, NOP56, NOS1, NPFFR1, NPHP1, NPY2R, NRL, NSL1, NUDT7,
NUP93, OASL, OCEL1, ONECUT1, OR12D2, OR2B6, OR52A1, OSM, PACC1, PAX3, PAX8, PCDHB1, PCNA, PDC, PDE6H, PER2, PHF20L1, PHLDA3, PIGO, PIK3R4, PKMYT1, PLAA, PLD2, PLIN2, PMVK,
POLDIP3, POLR2A, POU6F1, PPP1R11, PPY2P, PRAMEF11, PRDM10, PREX2, PRKAR2A, PRMT2IP, PRND, PRR13, PRUNE1, PSG9, PTGES3, PURA, QTRT2, RAD51B, RBBP4, RECQL5, REM1, RGS6, RHPN1-AS1, RIOK2, RPL13A,
RPLP0, RPS2P45, RPS6, RRAGA, RREB1, RRP1B, RUSF1, RXRB, SASH3, SAYSD1, SCIN, SENP5, SF3A1, SGCD, SIGMAR1, SLC11A1, SLC25A4, SLC28A2, SLC2A11, SLC35E1, SLC38A3, SLC5A5, SLC5A7, SLC66A3, SLC68A1,
SMAD9, SMARCC1, SMG6, SMG7, SNRPC, SNX29P2, SPTBN4, SRCAP, SRRM1, SRSF1, SSX3, SUPT20H, SYPL1, SYT2, TAAR3P, TAB1, TBL1Y, TCOF1, TERF2IP, TFAP4, TFG, TIMM17A, TNFSF12, TNKS, TP53I11,
TRAV8-3, TRD, TRMO, TROAP, TSEN34, TSPY1, U2AF2, UBAP1, UBE2O, ULBP1, UMPS, USH2A, VAMP4, VPS33A, VPS52, WAS, XYLB, YIF1B, ZIC4, ZKSCAN3, ZNF205-AS1, ZNF280A, ZNF287, ZNF3, ZNF384
